TLK2
Homo sapiens, Enrichr library LINCS L1000 CRISPR KO Consensus Sigs

Set type: genes differentially expressed after knockdown, knockout, mutation or overexpression of the named gene
Resource: https://maayanlab.cloud/sigcom-lincs/#/Download

Up-regulated or higher (247):
ADD3, ADGRE5, AGR2, AGRN, AHNAK, AHNAK2, AKAP12, AKR7A2, ALDH1A3, ALDH3A1, AMIGO2, ANO1, ANXA4, AOPEP, APOBEC3G, ARHGAP29, ARHGEF40, ASRGL1, ATF5, BAMBI, BANK1, BCHE, BHLHE41, BIK, BIN1,
BST2, BTG2, C2CD2, CAB39, CAMK2N1, CBR3, CCNF, CCNG2, CD46, CD74, CDC25B, CEBPB, CFB, CHRDL1, CHST15, CLU, COL18A1, COL1A2, COL4A5, COL4A6, COL7A1, COX7A1, CRAT, CRIP2, CSF2RB,
CSGALNACT1, CSRP1, CST3, CTDSP1, CTSH, CX3CL1, CXCL1, CXCL11, CXCL12, CXCL2, CXCL5, CYP26B1, DAAM1, DACH1, ECM2, EGR3, EHF, EPHB2, F3, FBXW7, FKBP9, FLNA, FRMD4B, FSCN1, FXYD5,
GALNT6, GAS1, GATA6, GBP1, GIMAP4, GMPR, GNG11, GPR137B, GPX2, GREB1, GZMA, GZMK, HDAC4, HMG20B, ID4, IDH2, IER2, IER5, IFITM1, IGFBP4, IL1R1, INHBB, JAG1, KLK10, KYNU,
LAMA5, LAMP5, LCN2, LDLRAD4, LGALS1, LGALS3, LGMN, LGR4, LGR5, LHFPL6, LSM5, LTBP3, LY6E, LYPD1, MAFB, MANSC1, MAPKAPK2, MATN2, MDK, MEIS2, MGP, MKNK2, MLLT11, MMP7, MMP9,
MT1E, MT1F, MT1G, MT1H, MT1HL1, MT1X, MT2A, MX1, MXI1, MYCL, NCALD, NDP, NFIB, NID2, NKG7, NMU, NPTXR, NPY1R, NQO1, NR2F1, NR2F2, NRN1, NRP1, NSG1, NT5E,
NUDT4, OLFM4, OPTN, PALMD, PAX5, PCCA, PDCD4, PDGFA, PDHX, PDLIM3, PDZRN3, PHLDA1, PIEZO1, PIK3C2B, PIK3IP1, PLAT, PLBD1, PLK1, PLN, PLXNA1, PLXNB2, PPP3CA, PRDX2, PRF1, PTCH1,
PTGES, PTGS1, PTK2, PTPRM, PXDC1, QPCT, RARRES1, RBP1, RIN2, RIPK4, RNASET2, RNF167, ROBO1, RUNX3, S100P, SCML1, SEMA3C, SERPINB7, SERPINB9, SFRP1, SH3BP4, SIM2, SLC12A2, SLC19A2, SLC24A3,
SLC30A1, SOX17, SOX9, SPARCL1, SRGN, STAT1, STAT6, STEAP1, SUN2, SYNM, TBC1D9, TBX3, TCEAL9, TCIRG1, TCN1, TFF1, TGFB1I1, TGFB2, TGFBI, THBD, TIMM9, TJP2, TLE1, TM7SF2, TMX4,
TNFAIP2, TNFAIP3, TNFRSF10B, TNFSF10, TOX3, TPM2, TRIM22, TRPS1, TSPAN15, TSPAN4, TSPO, UBA7, UCP2, VCL, VEGFC, VPS13C, VPS37B, VWF, WNT5A, ZHX2, ZNF185, ZNF395

Down-regulated or lower (240):
ABHD17B, ACLY, ACOT13, ACOX1, AEBP1, AHCYL2, AKAP1, ALOX5AP, AMZ2, APLP2, ATP5PD, ATP6V1C1, BEX1, BHMT2, BLM, BPIFA1, BPTF, BRIP1, C1GALT1, C4BPA, C4BPB, CACYBP, CADM1, CANT1, CASD1,
CASP2, CBX1, CCDC47, CCT2, CD1B, CD69, CDC6, CDK5RAP3, CDO1, CEACAM6, CENPX, CHORDC1, COBL, COCH, COIL, COL11A1, COPS3, COX6A1, CPA3, CSNK1D, CTSE, CTSG, CTSZ, CXADR, DCAF7,
DDX3Y, DDX5, DHFR, DHRS11, DHX40, DMTF1, DNAJA1, DNAJC2, DNAJC7, DUSP1, DUSP6, EIF1AY, EIF4A3, EIF5, ETS1, FABP7, FCN3, FEM1C, FGA, FGG, FKBP11, FKBP5, FN3KRP, FRS2, FTSJ3,
GAL, GALNT12, GAMT, GATC, GGA3, GINS2, GLOD4, GLUL, GNA13, GRB2, GSTA1, HEATR1, HEATR6, HELZ, HIP1, HP, HPGDS, HSD17B2, HSD17B6, HSP90AA1, IFIT2, IFT57, IL13RA2, IMPA2, ITGBL1,
JMJD6, JPT1, KCNK5, KDM5D, KLF6, KPNA2, KRT19, LGALS3BP, LPL, LRRC59, LUC7L3, MAGEA3, MAGEA6, MAGOH, MAOA, MAP1A, MAP7, MBIP, MED1, MED13, MOXD1, MRPL12, MRPL58, MRPS18B, MRPS30,
MRPS7, MTMR4, MYB, MYH10, NARF, NAV3, NCK1, NFE2L1, NHERF1, NKX2-1, NME1, NNT, NOL11, NPEPPS, NSF, NUP85, PAICS, PCLAF, PCSK1N, PCTP, PGC, PGS1, PIEZO2, PKIA, PLOD2,
POLG2, PON3, PPFIA1, PPM1D, PRDX1, PRKAR1A, PRKCA, PRL, PRPSAP1, PRTN3, PSMB3, PSMC5, PSMD10, PSMD11, PSMD12, PSMG1, PTRH2, RAB14, RARRES2, RBM34, RBP4, RGCC, RGS4, RHOBTB3, RHOH,
RNFT1, RPS4Y1, RPS6KB1, SAP30BP, SCG2, SCN3A, SEC14L1, SERPINE2, SERPINF1, SFRP4, SFTPA2, SFTPB, SFTPC, SFTPD, SIKE1, SLC16A1, SLC2A3, SLC35D1, SMAD5, SMURF2, SNF8, SNX10, SPAG9, SPINK2, SPOP,
SPRR1B, SPRR3, SRSF1, STAC, STK26, STRADA, SUMO4, TACO1, TAF15, TAF9, TANC2, TCAF1, TDO2, TEX2, TF, TFAM, TIMM22, TIPIN, TK1, TLK2, TM4SF1, TNFRSF11B, TOM1L1, TPSAB1, TPSB2,
TRIM37, TTF2, TUBB, TUBD1, UNG, USP32, USP7, UTP18, VEZF1, WASL, WFDC1, XRCC4, YWHAH, ZNF165, ZNF652
